Organism: Homo sapiens
Source: Enrichr library LINCS L1000 Chem Pert
Set type: genes differentially expressed after treatment with a drug or compound
Resource: https://clue.io/

Up-regulated or higher (101):
- RBM15B (RNA binding motif protein 15B)
- NPC1 (NPC intracellular cholesterol transporter 1)
- CDC25B (cell division cycle 25B)
- GINS4 (GINS complex subunit 4)
- GRIN1 (glutamate ionotropic receptor NMDA type subunit 1)
- OSER1 (oxidative stress responsive serine rich 1)
- XK (X-linked Kx blood group antigen, Kell and VPS13A binding protein)
- CCND1 (cyclin D1)
- EMC7 (ER membrane protein complex subunit 7)
- CYB5A (cytochrome b5 type A)
- PTK2B (protein tyrosine kinase 2 beta)
- H3C8 (H3 clustered histone 8)
- HSPH1 (heat shock protein family H (Hsp110) member 1)
- CRTAP (cartilage associated protein)
- CYP2R1 (cytochrome P450 family 2 subfamily R member 1)
- ETHE1 (ETHE1 persulfide dioxygenase)
- DYNC1LI1 (dynein cytoplasmic 1 light intermediate chain 1)
- RNF34 (ring finger protein 34)
- RPA2 (replication protein A2)
- PLS1 (plastin 1)
- ADH5 (alcohol dehydrogenase 5 (class III), chi polypeptide)
- TPM1 (tropomyosin 1)
- GCAT (glycine C-acetyltransferase)
- CYP2J2 (cytochrome P450 family 2 subfamily J member 2)
- GUCY1B1 (guanylate cyclase 1 soluble subunit beta 1)
- CPA4 (carboxypeptidase A4)
- CRY2 (cryptochrome circadian regulator 2)
- ITGA7 (integrin subunit alpha 7)
- NQO2 (N-ribosyldihydronicotinamide:quinone dehydrogenase 2)
- RPP38 (ribonuclease P/MRP subunit p38)
- CCNE2 (cyclin E2)
- PRR5 (proline rich 5)
- AURKA (aurora kinase A)
- MAPKAPK5-AS1 (MAPKAPK5 antisense RNA 1)
- CDHR1 (cadherin related family member 1)
- ZNF287 (zinc finger protein 287)
- CCDC181 (coiled-coil domain containing 181)
- RRP8 (ribosomal RNA processing 8)
- ACP1 (acid phosphatase 1)
- ATP2C1 (ATPase secretory pathway Ca2+ transporting 1)
- ENSA (endosulfine alpha)
- NFE2L2 (NFE2 like bZIP transcription factor 2)
- RUVBL1 (RuvB like AAA ATPase 1)
- C1orf56 (chromosome 1 open reading frame 56)
- CLEC11A (C-type lectin domain containing 11A)
- ANXA2P1 (annexin A2 pseudogene 1)
- CRBN (cereblon)
- ALDOB (aldolase, fructose-bisphosphate B)
- GRN (granulin precursor)
- TRAPPC3 (trafficking protein particle complex subunit 3)
- EEF1E1 (eukaryotic translation elongation factor 1 epsilon 1)
- ERLIN1 (ER lipid raft associated 1)
- ATP11B (ATPase phospholipid transporting 11B (putative))
- CROCC (ciliary rootlet coiled-coil, rootletin)
- DDX3X (DEAD-box helicase 3 X-linked)
- FBXO11 (F-box protein 11)
- GDI2 (GDP dissociation inhibitor 2)
- CCL25 (C-C motif chemokine ligand 25)
- CHST5 (carbohydrate sulfotransferase 5)
- FAXDC2 (fatty acid hydroxylase domain containing 2)
- EPAS1 (endothelial PAS domain protein 1)
- NPRL2 (NPR2 like, GATOR1 complex subunit)
- CPSF6 (cleavage and polyadenylation specific factor 6)
- ACP2 (acid phosphatase 2, lysosomal)
- CFAP410 (cilia and flagella associated protein 410)
- SNHG20 (small nucleolar RNA host gene 20)
- FBN1 (fibrillin 1)
- INPP5D (inositol polyphosphate-5-phosphatase D)
- MNAT1 (MNAT1 component of CDK activating kinase)
- EOLA1 (endothelium and lymphocyte associated ASCH domain 1)
- CHMP6 (charged multivesicular body protein 6)
- IARS1 (isoleucyl-tRNA synthetase 1)
- ADAM10 (ADAM metallopeptidase domain 10)
- GOSR2 (golgi SNAP receptor complex member 2)
- PMM2 (phosphomannomutase 2)
- MAGOHB (mago homolog B, exon junction complex subunit)
- DTX3 (deltex E3 ubiquitin ligase 3)
- HBEGF (heparin binding EGF like growth factor)
- ABCA1 (ATP binding cassette subfamily A member 1)
- GYS1 (glycogen synthase 1)
- CD40 (CD40 molecule)
- COL1A1 (collagen type I alpha 1 chain)
- KIAA0753 (KIAA0753)
- CFH (complement factor H)
- CNTN1 (contactin 1)
- SYNGR3 (synaptogyrin 3)
- EIF4EBP1 (eukaryotic translation initiation factor 4E binding protein 1)
- CCKAR (cholecystokinin A receptor)
- FSCN1 (fascin actin-bundling protein 1)
- CREBZF (CREB/ATF bZIP transcription factor)
- GAS1 (growth arrest specific 1)
- KCNJ12 (potassium inwardly rectifying channel subfamily J member 12)
- C5 (complement C5)
- NUBP2 (NUBP iron-sulfur cluster assembly factor 2, cytosolic)
- DPM2 (dolichyl-phosphate mannosyltransferase subunit 2, regulatory)
- FRS3 (fibroblast growth factor receptor substrate 3)
- DEXI (Dexi homolog)
- BHMT (betaine--homocysteine S-methyltransferase)
- ADCYAP1 (adenylate cyclase activating polypeptide 1)
- TOPBP1 (DNA topoisomerase II binding protein 1)
- ALG8 (ALG8 alpha-1,3-glucosyltransferase)

Down-regulated or lower (88):
ACKR4, ACO2, ADO, AK2, AKR1C3, AKT1, ALDH7A1, ANKRA2, APOA1, APOE, ARHGAP28, ARSD, ATF4, ATG4A, ATP6V0A1, ATXN2, AURKA, BATF, BCLAF1, BEND5, C6orf62, CA12, CBFA2T2, CCDC25, CCL18,
CCL8, CD27, CDC14B, CDH6, CDKL3, CEP135, CHIC2, CHRDL1, CHRNA4, CIAPIN1, CLN5, COCH, COPS7B, COPS8, COPZ2, COX7A2, CRYZ, CTSZ, DCAF8, DLG3, DLGAP1, DLGAP4, DNAI2, DSG2, EBP,
ECPAS, ELOC, FGA, GMNN, GORASP2, GSTM1, HADHA, HAUS7, HRH1, ISG20, KAT8, KIAA0319L, KIFBP, KLHL20, LOX, MAP1LC3C, MAPKBP1, MEAK7, NCKAP1, NEU2, NPHS1, NPHS2, NPRL3, NR3C1, NR4A3,
NUP133, P2RY14, PIGB, PLEKHH3, PMS2P5, POP4, PRRC2A, RBCK1, SHC1, TCF3, TESK1, TM4SF1, XBP1

Set: CPC014 SKB 24H-x0379-10.0
